Set: dydrogesterone-4254
Species: Homo sapiens
Database: Harmonizome dataset CMAP Signatures of Differentially Expressed Genes for Small Molecules
Set type: small molecule perturbation
Association: gene-small molecule associations by differential expression of gene following small molecule perturbation
Measurement: gene expression by microarray

Increased expression (99):
ACAN, ACSBG1, AKR1C2, ANKRD7, ANO2, ARL14, ART1, ASIC4, BACH1, BGN, BICD1, BMP7, C19orf73, CA5B, CACNA1A, CACNG1, CCR7, CD8B, CHRNB2, CNTNAP2, CSF1, CTDSPL, CTRC, CYBA, DDIT4,
DRD2, ENO3, EPN1, FMO5, FOXN3, GAS7, GEMIN8, GLB1L, GRB7, H2AC4, HPN, HTR1D, HTR7P1, IGF2BP3, IGKC, IL12B, ITGA7, JADE2, KANSL1L, KCNJ3, KCTD13, KIT, KRT12, LILRA1, LINC00115,
LINC02249, LRCH1, LRRN2, MADCAM1, MAN1A2, MAPK10, MFAP3L, MINDY1, MPZ, MRC2, MST1, NF1, NFKBIB, NR5A2, NRIP3, ODAM, ONECUT1, PCSK6, PEAK1, PHF14, PLEKHF1, PLXDC1, PML, PNPLA3, PTK2B,
PTPN11, PTPN21, RARB, RUNX1, RUNX1T1, SDHD, SERPINB3, SGCD, SH3TC1, SLC2A1, SLC6A16, SLC7A9, SPINK5, SUGP1, TEX14, THBD, THSD4, TNFSF10, TPM3, TPSB2, TTC9, YWHAH-AS1, ZNF155, ZNF747

Decreased expression (95):
OR2F1, PLAC8, CNNM1, TBC1D22B, LAX1, TBKBP1, OLFML2B, IDI2-AS1, CXCR2, C22orf46P, GRAMD1C, PTPRH, MYO15A, FAM13C, H2BC17, ACKR3, CLCA1, ADAMTS20, PRR4, FRS3, CD82, BTBD8, IL36RN, PPL, TIGD6,
VN1R1, ZSCAN2, STEAP4, FGF20, KLHL25, NPIPB3, KIF13A, CACNA2D2, MGAT4A, SCEL, UCP1, MYOZ3, PLBD1, AGMAT, ALOX12, H2AC15, LOXL3, PRM2, PSMB9, IQSEC2, EGOT, ZNF528, CPNE7, NOTCH4, RABL6,
TRPV6, TTC12, ADAM23, GNL3LP1, EGLN3, AK5, PLSCR2, PRELID3A, SLC9A8, TRAPPC14, XYLT2, TRAF2, AFAP1, GTF2A1, LY6G6C, SLC18A2, BAHD1, MACF1, CBX4, SIX3, PARP11, TMEM40, TSNAXIP1, IMPG1, CES3,
SCD5, MTCP1, ELP6, GREM1, PRKG2, ARID3A, TLR2, LOC100287590, AGPAT3, GNA14, KANSL3, LRRC37A4P, AIM2, LIME1, A1CF, GABRP, TASL, H2BC15, ARMCX4, AXIN1
